Organism: Homo sapiens
Source: Harmonizome dataset LINCS L1000 CMAP CRISPR Knockout Consensus Signatures
Set type: gene perturbation
Association: gene-gene associations by differential expression of gene A following perturbation of gene B
Measurement: gene expression by L1000 assay

Increased expression (250):
SIRT3, NFATC3, PAK1, H1-0, HMGCS1, RAPSN, IGFBP2, IKBKE, MICAL2, MYBL1, ZBTB18, XPO7, SFTPB, CIT, SFTPA2, CDH1, MXRA7, PTK2, CXCL13, NBL1, VEGFA, SRD5A1, ALCAM, PGGHG, ASCL1,
BPIFA1, LSM5, CRLF1, UBE2S, E2F2, PRKDC, GGCT, STAT3, APOBEC3B, C4BPA, TMEM158, ABCC4, PEX6, THAP12, LMNB2, IL7R, TM7SF2, ZDHHC6, CHKB, GLO1, ALDH7A1, TBL1X, SMCO4, SERPINF1, RRM1,
CD1C, GABBR1, NUSAP1, SMS, SLC4A1, CD8A, CD9, NUCKS1, BANK1, NEK2, FADS1, AKR7A2, DHCR7, ACSL5, NEO1, TNC, DEGS1, MAZ, GREB1, KLK2, KIF18B, MSMO1, IL27RA, NEDD4L, CD81,
DHCR24, TBCD, IGFBP5, SFTPC, NCAPD3, PFN2, CCNF, CDC20, LBH, CYP2B6, USP7, SORD, CNN3, ACSL3, TRMT5, TMC5, RACGAP1, WSB2, TFF3, NKX3-1, PRPS2, KLK3, SPRED2, ESRP2, MSMB,
PTMS, EFR3A, SYNM, CLEC11A, ZDHHC4, MOK, PLXNA1, ARID1A, ENC1, GALNT10, MEAF6, LCK, PLK1, RRS1, SOAT1, ANGEL2, TNS1, INSIG1, WWP2, BOP1, ANO1, FOXK2, MAD1L1, FOXM1, FASN,
TK1, CTSH, GSTT1, RDH11, ACOT7, RRAGA, SCRIB, NUMA1, LTB, DCXR, ERI2, PRKAR1A, NSMF, SERPINA1, CENPF, LPCAT1, DDAH1, MIOS, PTN, ADCY2, SULF1, BTBD2, SIAH2, FUS, CCL5,
LMNB1, RBM38, SQLE, PPP2R5C, PRC1, RNF187, ENAH, KIF20A, FAM53B, PRKCZ, GLB1L2, TFCP2, NDRG3, TGFBI, LTBP2, LRFN4, ANXA6, EXPH5, HAL, NAV2, MCM4, CYP1B1, STEAP3, DBF4, CYP51A1,
ARAP1, BAHCC1, PRKCB, LPP, CALCA, SKP2, MAPK1, CTBP2, EIF2AK2, GPD1L, USP13, MAD2L1, NRGN, ODC1, CIAO3, FEN1, LEF1, PTPRE, KCTD7, ELN, CNPY3, NUDT1, KLK12, NPY, PTK7,
ZNF586, DSP, OPN3, SLC30A9, PACSIN2, GSTA4, FKBP9, DDN, PUF60, HNRNPA0, ZNF532, SEPTIN9, NPTXR, BGN, TOP2A, CCL21, GZMK, PNPLA3, FAXDC2, GTSE1, A2M, GSTT2, RUFY3, FKBP3, MAST3,
ELAPOR1, ACACA, SMYD2, MRM2, INPPL1, PRKCA, PSPH, PMCH, TARP, CIRBP, KBTBD11, COL2A1, HOXC10, ATP8A1, KRT1, IL2RB, ITGAL, CISH, ALOX15B, CD2, SLC25A37, CDK13, ECT2, CROCCP2, RFC5

Decreased expression (250):
SSBP2, S100P, ACKR3, MAP7, CASP10, ATF3, S100A9, AKR1C3, F2RL1, CLEC2B, IFI27, TFPI, S100A8, MFAP5, DCN, ITM2A, CLU, FCGBP, ALDH1A1, TMEM47, NRCAM, ADIRF, ANXA1, CRYAB, IFIT1,
SCGB2A2, RNASE1, ABCA8, MGLL, SCGB2A1, ADM, L1CAM, GNAI1, SERPINB2, HSPA2, SLC4A4, TCIM, ABLIM1, H1-2, INSM1, PLA2G2A, TNFSF10, TSPAN13, PROM1, AKR1B10, CNR1, STOM, MAL, TGFBR2, SCGB1D2,
STMN2, PTGER4, IFI44L, CEACAM6, VSIG4, HBB, SPINK2, HSD17B2, RGCC, SLC38A2, B3GNT2, MECOM, KYNU, MT1M, CXCL8, OXA1L, PERP, S100B, SLC2A10, CD14, ABCG2, POLR2D, BEX4, TENT5A, SEMA6A,
SLC1A1, IFI44, EFNA1, CCL8, ADH1B, PLP1, EDN3, PAX6, ITPRID2, ASPA, SLPI, HEBP2, HK2, GALNT7, PCK1, TPD52L1, MORC4, ELL2, FABP4, NRN1, VNN1, ARHGAP29, RBMS1, SELENOP, CXADR,
MS4A4A, AOX1, HPGDS, ZEB1, CFH, IFI6, TIMP4, BHLHE41, AHR, CREM, PLSCR4, LMBRD1, SAT1, ISG15, MSR1, CD163, GSTM3, CLCA4, KRT13, KRT19, BAALC, GNAS, CFD, TSPAN8, GNG11,
GPM6A, ADAMTS1, SLC39A8, IL13RA2, PELI2, FDX1, SSPN, VLDLR, LMO2, DKK3, HERC5, CD34, LOX, TPM4, IRF1, SMPDL3A, DNAJC6, SLC31A2, PRKACB, HHEX, ASS1, PSCA, MMP10, MRPL18, DUSP1,
TSPAN1, UCHL1, CD164, CA2, DAPK1, YPEL5, DCHS1, TUFT1, QKI, BMP6, ABHD4, ST18, EGFL6, PTP4A1, CDKN1A, RHOBTB1, SLC16A4, SAMSN1, DNAJC12, ALDOB, SYNGR3, FLRT3, GAP43, GIMAP6, PEG3,
S100A14, ECM1, TAF9, LAMB1, TM4SF20, AKR1C1, ABCB1, PMP2, LTF, PELI1, TNFAIP6, GJA1, IGF2BP3, MX2, TMEM140, PBX1, DHRS2, DHRS9, PLK2, LY96, REG1A, BAZ2B, FZD6, CD69, UGT2B28,
CHAC1, ACOT13, AKR1C2, OPHN1, FEZ1, NSA2, TCN1, MT1G, SGK1, IFI16, KLF4, MT2A, HOPX, TM4SF1, EIF5, MAST4, CYBRD1, JAM2, ADAMDEC1, AOC1, MMRN1, CD40, TRAM1, LPAR6, PIP5K1B,
FOSL2, LGALS13, LXN, HTRA1, SCD5, MBD2, TMBIM1, LPAR1, TNFSF4, GBP2, COBLL1, CERT1, NEU1, ME1, GATM, DEFB1, DDX21, MACIR, DNMT3A, VAMP8, CYTL1, EPB41L3, PDGFD, MANSC1, ADGRG6

Gene set: RBM47
RNA binding motif protein 47.  (NCBI Entrez Gene Database, 54502)
Link: https://ncbi.nlm.nih.gov/gene/54502
